Organism: Homo sapiens
Source: Enrichr library RNAseq Automatic GEO Signatures Human
Set type: genes differentially expressed between conditions of a GEO RNA-seq study

Up-regulated or higher (250):
ABCD1, ABHD17A, AC002310.11, ACAP3, AD000091.3, ADRM1, AEN, AJM1, AKAP8L, AL031664.1, ALDH16A1, AMDHD1, AP5Z1, APC2, APOE, ARAP1, ARFGAP1, ARHGEF1, ARVCF, ASPSCR1, ATAD3B, ATG2A, ATN1, ATP13A1, BAIAP2,
BCAN, BCAR1, BRAT1, BSCL2, BSN, BTBD2, BTG2, BUB1B-PAK6, CACTIN, CALB1, CAPN15, CARD10, CASKIN2, CDC34, CEP170B, CH17-431G21.1, CHLSN, CHPF, CHRNB2, CIC, CICP14, CLCN7, CLUH, CNOT12, COL7A1,
COQ8A, COX6A1P2, CPSF1, CPTP, CRTC2, CRTC3, CRYAB, CTC-360G5.8, CTSD, CYFIP2, DAB2IP, DAPK3, DENND6B, DGCR6L, DHX34, DOHH, DPP7, DUS3L, DVL1, E4F1, ELOB, EME2, EPN1, FAAP100, FAM174C,
FAM3A, FAM53B, FASTK, FBRS, FEZF1, FHIP2B, FLCN, FLYWCH1, GAK, GAS2L1, GDF15, GFUS, GIPC1, GPSM1, GPX3, GRN, GTF2IP13, GTPBP6, GUK1, HCFC1, HCN2, HDAC10, HDAC5, HERC2P3, HGS,
HSF1, INTS1, IRF7, KDM4B, KDM6B, KIFC2, KMT2B, KMT2D, LIMD2, LMBR1L, LRCH4, LRFN4, LZTR1, MAFK, MAN1B1, MAN2C1, MAP1S, MAP3K10, MAP3K11, MAPK11, MAPK12, MAPK8IP2, MAPK8IP3, MAU2, MBD3,
MBD6, MCRIP1, MED16, MGC2752, MGRN1, MIB2, MMP17, MRPL4, MXD4, MZF1, NCKAP5L, NCOR2, NDUFB7, NDUFS7, NME1-NME2, NOC4L, NOSIP, NPDC1, NPEPL1, NUBP2, NXPH1, OGFR, OSBPL7, PACS2, PARP10,
PCDHGC4, PCNX3, PDE2A, PER1, PEX16, PIDD1, PIGQ, PIP5K1C, PITPNM2, PITPNM3, PKD1, PKD1P1, PLEC, PLPPR2, PLXNA3, PLXNB2, PNPLA2, PNPLA6, POLRMT, PPP1R12C, PPP1R15A, PPP1R16A, PPP6R1, PRAG1, PRPF6,
PTGES2, PTPN23, QTRT1, RAB11B, RABEP2, RBCK1, RBM42, REXO1, RFNG, RHBDD3, RHOT2, RNF123, RNF44, RNH1, RP11-1212A22.1, RP11-206L10.2, RP11-599B13.6, RP11-958N24.1, RPUSD1, RUNDC3A, RXRA, SACK1G, SBF1, SBNO2, SCAF1,
SCAND1, SCG2, SERPINE1, SESN2, SETD1B, SEZ6L2, SF3A2, SIRT6, SLC12A9, SLC25A22, SLC39A13, SLC3A2, SLC43A2, SLITRK1, SNRNP70, SPPL2B, SULF2, TAF1C, TBL3, TEPSIN, TMEM175, TMEM198, TNK2, TRIP6, TRMT61A,
TSSC4, TUBGCP6, UBALD1, ULK1, UNC5B, UNC5D, USP20, VPS28, VPS51, WASH2P, WDR81, XAB2, YJU2B, ZBTB4, ZBTB7C, ZC3H4, ZFTRAF1, ZNF213, ZNF316, ZNF358, ZNF385A, ZNF598, ZNRD2, ZSWIM8, ZYX

Down-regulated or lower (250):
SLBP, GNB4, TYMS, HSPA13, NUCKS1, LANCL1, NCAPH, SHCBP1, RGPD6, PHTF2, CACYBP, RAD18, NPM1, IVNS1ABP, KNTC1, NAP1L1, TOP2A, CEP55, LRP8, SUMO2, SKA2, EIF2S2P4, CD46, RAD21, WDHD1,
BUB1B, SLC1A3, ZNF300, GMNN, CCDC14, NCAPG, SSR3, SQLE, FIGNL1, CALM1, ATAD2, TRIP13, AP1S2, SRP9, GGH, LAMC1, HIGD1A, HNRNPA2B1, CLIC4, EXO1, HMGB3, CKAP2L, NUCB2, KIF5B, UGP2,
AS3MT, BPNT2, NDC1, APOBEC3B, CEP78, HMGB1, POSTN, KIF18A, H2AZ1, STMN1, SNX6, PITPNB, ICAM1, LMAN1, CDK1, RCN2, PRPS2, OPA1, SGCB, ITGB1, RACGAP1, TIMELESS, MKI67, CALM2, HSD17B11,
TRDC, PDIA6, MCM8, CCNB2, KIF23, ELOVL6, FANCI, HSP90B1, CDC42, ETV1, ERCC6L, ANKHD1-EIF4EBP3, CDC50A, CMPK1, RRM2, CA12, DEPDC1B, TOP2B, SPC25, VRK1, NEDD1, LBR, ACAT2, RIF1, MIS18BP1,
NUSAP1, MELK, DTL, PAICS, DLGAP5, BUB1, NDC80, KIF4A, RAP1GDS1, SLC4A4, ADIPOR2, TMEM123, HMGN2, PTTG1, NAB1, KIF11, SEPTIN7, PLK4, FAR1, UBE2N, BZW2, STIL, ITGB3, ACER3, RBBP8,
DBF4, USP1, CDCA2, GXYLT1, SDF2, NCAPG2, MNS1, RBL1, CH17-64J14.4, PTPRZ1, GPX8, FOXM1, ARHGAP11A, ADAM9, KIF14, ZWILCH, TM9SF3, SET, GLO1, ESCO2, SLC25A40, CSE1L, RPL3P4, SMIM13, EXTL2,
SLC30A9, FST, CKAP2, TIA1, RAD51AP1, SMARCA1, NUF2, PRR11, C18orf54, STAG2, FREM2, BRIP1, BTG3, CTD-2369P2.12, SCOC, TMED7, IFIT2, PPP1CB, CENPU, CADM1, TRAM1, BIRC5, TMEM106C, CD109, GSR,
POGLUT3, CIP2A, DEK, SEPTIN10, KIF15, RPL7, TPX2, KNL1, SUB1, CAMSAP2, UBA2, PPP1CC, SPAG5, TUBA1B, FBXO5, RRM1, ANP32E, PSIP1, BLOC1S5-TXNDC5, UBE2T, TPMT, SMC4, FADS1, RPL22L1, SEMA3A,
STT3B, KIF20B, HNRNPDL, EZH2, TTC13, DNAJC10, MCM6, POLA1, CENPK, KIF2C, STARD4, HAT1, NETO2, SMCHD1, SMC2, ACSL3, DCK, LPL, PRC1, GJA1, WDR76, TWF1, TMPO, RPAP3, BMAL2,
ECT2, CDK2, HDAC2, ADGRL2, HMGCS1, KTN1, FKBP3, CLSPN, RP11-382A20.3, CBX3, ACTL6A, LMNB1, NDUFA5, FANCD2, PBK, CCDC88A, FABP7, NUP107, HMGN1, MCM4, RNF145, CD164, PLOD2, NASP, TBCA

Set: Alkbh5 Sustaining Foxm1 Programing GSE87515 1
Study: GSE87515
